Organism: Homo sapiens
Source: Harmonizome dataset CMAP Signatures of Differentially Expressed Genes for Small Molecules
Set type: small molecule perturbation
Association: gene-small molecule associations by differential expression of gene following small molecule perturbation
Measurement: gene expression by microarray

Increased expression (99):
KLHL24, SLC35E2A, CTNS, RNF31, OR2B6, IFT27, SCD, ST8SIA4, SEC24D, OAZ3, STON1, ZNF287, MT1H, SOX13, IFT140, ROBO1, ZBTB22, PPFIBP2, SUPT6H, FBXL18, VEGFB, H2BC4, SLC1A4, SCGB2A2, C1QTNF3,
GNE, DCAF15, MPZL2, MT1E, MXD3, MAPK8IP3, TESK2, STRA6, MT1G, FEZ2, MT1X, EPOR, SMIM14, SLCO4C1, LYN, SQLE, MT1HL1, SERPINI2, WIPI1, GOSR2, ARL4C, TAF6L, ARHGEF2, LSS, CCNG2,
MTRF1L, MYL12A, STX5, INSIG1, LTBP4, CCDC186, HEMK1, MT2A, ZFP64, MED16, PIK3R3, RNF43, PLCB1, PRSS16, ARHGDIG, ZNF862, B3GNT3, GPER1, PLEKHO2, MAPK7, MC1R, VLDLR, TMEFF1, RCBTB2, ZNF350,
BTG2, WFDC2, CBFA2T2, PTK7, CA5B, FER1L4, MEFV, RIMS3, SLC7A11, KLHL25, SLC12A5, DDIT4, LIN37, LPIN1, FSTL1, DUSP4, MT1F, SIAH1, HMGCS1, MVK, SOX12, MVD, RIN2, PIP5K1A

Decreased expression (98):
- AGPAT3 (1-acylglycerol-3-phosphate O-acyltransferase 3)
- AKAP12 (A-kinase anchoring protein 12)
- BCAS1 (brain enriched myelin associated protein 1)
- C14orf93 (chromosome 14 open reading frame 93)
- C1GALT1 (core 1 synthase, glycoprotein-N-acetylgalactosamine 3-beta-galactosyltransferase 1)
- C1orf159 (chromosome 1 open reading frame 159)
- C5AR2 (complement C5a receptor 2)
- CA2 (carbonic anhydrase 2)
- CAPN15 (calpain 15)
- CCDC69 (coiled-coil domain containing 69)
- CCND1 (cyclin D1)
- CDK20 (cyclin dependent kinase 20)
- CEMIP (cell migration inducing hyaluronidase 1)
- CENPO (centromere protein O)
- CXCL12 (C-X-C motif chemokine ligand 12)
- DACH1 (dachshund family transcription factor 1)
- DDX31 (DEAD-box helicase 31)
- DIP2A (DIP2 acetate--CoA ligase A)
- DTL (denticleless E3 ubiquitin protein ligase adapter)
- ECHDC3 (enoyl-CoA hydratase domain containing 3)
- EEF2KMT (eukaryotic elongation factor 2 lysine methyltransferase)
- EGR3 (early growth response 3)
- ERCC4 (ERCC excision repair 4, endonuclease catalytic subunit)
- ERN2 (endoplasmic reticulum to nucleus signaling 2)
- FAM169A (family with sequence similarity 169 member A)
- FBXO5 (F-box protein 5)
- FHL2 (four and a half LIM domains 2)
- FLT4 (fms related receptor tyrosine kinase 4)
- FMOD (fibromodulin)
- FOXC1 (forkhead box C1)
- GINS4 (GINS complex subunit 4)
- GJA1 (gap junction protein alpha 1)
- GNG4 (G protein subunit gamma 4)
- GTF2H3 (general transcription factor IIH subunit 3)
- HERC6 (HECT and RLD domain containing E3 ubiquitin protein ligase family member 6)
- HLA-DRB1 (major histocompatibility complex, class II, DR beta 1)
- HSPB8 (heat shock protein family B (small) member 8)
- IDI2-AS1 (IDI2 antisense RNA 1)
- IFT22 (intraflagellar transport 22)
- IGFBP4 (insulin like growth factor binding protein 4)
- IL17RA (interleukin 17 receptor A)
- IL17RB (interleukin 17 receptor B)
- INAVA (innate immunity activator)
- KCNK12 (potassium two pore domain channel subfamily K member 12)
- KLK5 (kallikrein related peptidase 5)
- LPAR4 (lysophosphatidic acid receptor 4)
- LRRC61 (leucine rich repeat containing 61)
- LY6D (lymphocyte antigen 6 family member D)
- MAB21L4 (mab-21 like 4)
- MBTD1 (mbt domain containing 1)
- MFSD11 (major facilitator superfamily domain containing 11)
- MITF (melanocyte inducing transcription factor)
- MRPL52 (mitochondrial ribosomal protein L52)
- MSMB (microseminoprotein beta)
- MTCP1 (mature T cell proliferation 1)
- MYBL1 (MYB proto-oncogene like 1)
- NALF2 (NALCN channel auxiliary factor 2)
- NOL6 (nucleolar protein 6)
- NPFFR1 (neuropeptide FF receptor 1)
- NPY1R (neuropeptide Y receptor Y1)
- NRGN (neurogranin)
- OPA3 (outer mitochondrial membrane lipid metabolism regulator OPA3)
- PARD6B (par-6 family cell polarity regulator beta)
- PDZK1 (PDZ domain containing 1)
- PLCB3 (phospholipase C beta 3)
- POLL (DNA polymerase lambda)
- PPT2 (palmitoyl-protein thioesterase 2)
- PTGES (prostaglandin E synthase)
- RAB3D (RAB3D, member RAS oncogene family)
- RASGRP1 (RAS guanyl releasing protein 1)
- RHOBTB1 (Rho related BTB domain containing 1)
- RNF170 (ring finger protein 170)
- S100A4 (S100 calcium binding protein A4)
- SAYSD1 (SAYSVFN motif domain containing 1)
- SCUBE2 (signal peptide, CUB domain and EGF like domain containing 2)
- SEMA4D (semaphorin 4D)
- SGK1 (serum/glucocorticoid regulated kinase 1)
- SLC16A10 (solute carrier family 16 member 10)
- SLC27A6 (solute carrier family 27 member 6)
- SLC29A3 (solute carrier family 29 member 3)
- SLC6A14 (solute carrier family 6 member 14)
- SOX3 (SRY-box transcription factor 3)
- STARD13 (StAR related lipid transfer domain containing 13)
- STC2 (stanniocalcin 2)
- TARP (TCR gamma alternate reading frame protein)
- TDRD1 (tudor domain containing 1)
- TGFBRAP1 (transforming growth factor beta receptor associated protein 1)
- THBS1 (thrombospondin 1)
- TIMM50 (translocase of inner mitochondrial membrane 50)
- TMPRSS3 (transmembrane serine protease 3)
- TOE1 (target of EGR1, exonuclease)
- TRAIP (TRAF interacting protein)
- URB2 (URB2 ribosome biogenesis homolog)
- WDR33 (WD repeat domain 33)
- WDR43 (WD repeat domain 43)
- WDR76 (WD repeat domain 76)
- ZNF205 (zinc finger protein 205)
- ZNF34 (zinc finger protein 34)

Gene list: raloxifene-3480
